Organism: Homo sapiens
Source: Harmonizome dataset NIBR DRUG-seq U2OS MoA Box Gene Expression Profiles
Set type: drug perturbation
Association: gene-drug perturbation associations by differential expression of gene following drug perturbation
Measurement: gene expression by RNA-seq

Increased expression (346):
KRT17, MEP1A, KRTAP2-3, CCND2, KRTAP19-5, ZNF593, PDLIM4, ITM2C, RPS18, IGFL2, UPP1, SNU13, KRT34, CST1, CST4, TOMM5, DCDC2C, ADRM1, MYCT1, HMOX2, KRT81, MICA, RPSA, ATP6V0B, BOP1,
CDC37, TXNL4A, SCD, TMEM147, COTL1, ITPKA, KRT75, NRG1, ARC, MMP3, MAPKAPK3, SSR3, NPM3, FSTL4, SLC2A3, MRPS34, LAYN, COPRS, FRMD6, SPINK1, NOP16, MRPS17, DCTPP1, POLR2F, RNF145,
MED10, CYSTM1, ATOX1, TUBB6, PSMG4, ENO2, RAB5IF, WDR1, KRT33B, INTS11, ATF4, YKT6, MTCH1, COX6A1, EIF3I, KRTAP3-1, SLC25A39, SLC6A8, CTTN, NOP56, PLEKHB2, MRPS2, HSPA8, RANBP1, NSMF,
PES1, ATAD3B, IMP4, OCIAD2, SNX8, ATP6V0D1, YBX3, NDUFS3, S100A6, AUP1, CDPF1, RPL22, CPLX2, EIF3L, SERBP1, TOLLIP, RRP36, RAPGEF1, REXO2, TAGLN3, UQCRH, LSM10, AURKAIP1, EIF4EBP1, CLIC1,
SPRR2D, CCND3, F12, CNN1, AFG3L2, MRPL14, RPLP2, RAB32, LMBR1, UQCRFS1, FAM174C, SEC61B, STX3, TAC4, SPNS1, COASY, AK2, POLR3K, PPY, RSL1D1, SUGCT, MSX1, CEBPG, TXN2, DUS1L,
EBNA1BP2, MRPS18B, UBE2F, MCRIP2, TMED3, NSDHL, GNG5, SNRPD2, MYO19, MAFF, EIF3H, RRP12, DCBLD2, WWC1, TEX29, CLPP, EEF1A2, PDLIM1, GET4, DNAJA1, SCYL1, SLC1A5, TRMU, MGAT5, KIFC3,
TRIB3, MPG, TTC9B, NDUFB9, NME1, PARD6G, EIF3B, RAI14, CTSC, SAP30BP, CYP1A1, NOP10, SLC25A3, ATP5F1E, LRRC59, SCO2, CSRP1, RPL36AL, EMC3, HINT1, CCND1, EFHD2, NOP2, SLC12A4, B4GALT5,
PHLDA2, STOML2, RPS7, TMC8, SLC25A19, MRPS21, PSMD3, MAGEA3, DUSP3, JMJD6, WDR46, SHMT2, FAM120C, TUSC2, CD63, BAIAP2, BRI3BP, FBL, EIF6, RALY, OAZ1, SMIM29, PRELID1, TESC, FLNC,
SPCS1, EEF2, RPL19, TUBB2A, SRMS, CDT1, LPCAT1, CD81, SLC39A1, POLR1E, TRIR, NSUN5, PHB2, HPS1, GPATCH4, SMAGP, SUB1, SQSTM1, KCNG1, PPIF, DHCR24, TRIM47, ABCA3, FKBP1A, SYNGR2,
ZMYND19, SAMD4A, RPL5, DERL1, ESRRA, RPL41, PGK1, POLR3H, MAGEA1, GUK1, PLEKHJ1, BABAM2, SLC39A3, NPPB, RHBDF2, CLTB, DEXI, TRPM2, NME1-NME2, DNAJB1, FKBP15, KRT6A, CAPN15, HM13, CSTB,
HSPA1A, NR4A1, VDAC1, HSF1, DHX37, HGS, LSM2, ZFP36L1, CTU2, HHATL, SEC13, VARS2, LY6K, MAGEA12, MRPL33, LAMTOR5, PPA1, PCMT1, CAPZB, PGM1, NDUFAB1, NCBP2AS2, EXOSC4, FASN, EIF2B2,
RPL38, BID, CDC42EP1, STK25, HEBP2, SLC1A4, RUNX2, PUSL1, SLC35F6, PRR7, BNIP3, RANGRF, PA2G4, RPS19BP1, TIMM50, TRMT112, PTGES3L-AARSD1, DHCR7, SOAT1, PSMD2, REEP5, VPS18, RNF39, KXD1, FAU,
EIF3D, COQ4, PSEN2, DEF8, DHRS11, TOMM40, PEA15, CNN3, ANKRD1, USP32, EXD3, ANXA3, RPS3A, EMC8, EDEM1, CDC123, BUD23, EFTUD2, HS1BP3, PTRH2, SNRPC, XDH, PPID, CLN6, CFAP58,
TPRN, VAMP3, RALA, CST5, CLUH, PSMC4, COMMD5, MPRIP, POLDIP2, ACOT9, MRPL45, GLIPR1, CLK3, MIMS1, LAMA2, PSORS1C1, RIPOR1, PTPMT1, CDCA5, RRP1B, MRPS25

Decreased expression (457):
DHRS2 CDC20 SERPINE1 MFAP2 STMN1 SERPINH1 MT2A UBALD2 CLPTM1L SUN2 CDCA3 RRM2 TPM1 PIF1 CALR UQCC2 C8orf82 CRYAB FOXS1 FZD2 UBB PTTG1 COX5B ID1 PSRC1
MXD3 C1orf198 HSD17B4 COL1A1 CYTH2 TNNT2 LOXL1 CENPM CXCL14 LOXL4 HAPLN1 CCDC24 CCDC167 NCAPD2 UBE2C MAGED1 LGALS1 PINK1 SYNPO NNMT BIRC5 HBP1 TNNT1 C12orf57 KRT18
AURKB PCOLCE MAF1 ANXA8L1 SMAD3 CCNB2 PRR11 WBP1 RABAC1 ANXA2 MCM7 MKI67 PLK1 HRCT1 APOBEC3B HNRNPD AURKA GADD45B PDXK SLC38A2 KIF20A KIF22 PHF19 TNNI3 CENPF
PDZD2 PDK2 PMF1-BGLAP LONP1 CDKN1C LMCD1 PTRHD1 SMARCB1 SDR39U1 TMEM37 RANGAP1 RXRB ASS1 FOLR2 ARHGEF40 PIMREG RPS27L UCP2 THOC6 C11orf68 NPLOC4 SMAD6 MDK SYTL1 CITED2
TROAP CDC42EP4 GRN NDUFAF3 HDGFL2 TACC3 SPSB2 RNF5 CDC25B SPSB3 SNRPA MAGED2 CHD4 SCX SLC35B2 PPP1CA TNFSF9 TUBB4B LSM7 CDKN3 MEIS3 FXYD6-FXYD2 CCNB1 COL4A2 CSDC2
CALM3 ABTB1 C19orf33 ID3 TPX2 RASA4B DLGAP5 CTSL HDGF LAMA5 ALPP ABHD14A-ACY1 ADGRG1 KIF2C MVB12A TP53I3 NR1D1 IFITM3 PNPLA2 PLAUR CD70 HEXIM1 VASN TPM2 FSTL1
HOXC9 NDUFA2 SPACA6 CALM2 NUCKS1 CLDN4 CNPY4 HMGB2 CNPY3 PODNL1 PRDX1 NCSTN STEAP3 ESPL1 SCRN2 TGM1 RPL15 TNS3 DYSF IER5L DCTN3 RPS28 CYREN COL16A1 TOP2A
NME3 TAF6 SNAPIN YPEL3 USP25 MEPCE AGTRAP BRD3OS BOK PAFAH1B3 CLIC3 ORMDL2 TMEM160 POLD4 HR RIPOR2 TMEM256 CREB3L4 ALDH16A1 SLC12A7 PIK3IP1 TAX1BP3 E2F1 CKAP4 KLC4
HDAC5 TSPAN31 ACADVL LUC7L NEDD9 CCDC142 SRSF2 CDCA8 SERPING1 TMEM141 MCM6 EFNA1 RARRES2 ANAPC15 ARHGEF39 E2F2 PTMS CCDC80 C11orf71 ANAPC16 ABHD4 SFPQ PCIF1 MLST8 PIKFYVE
TEF NDUFA7 PEF1 MDP1 CARHSP1 TUBA1B IFI27L2 REX1BD SFTPA2 EFNA4 GLS2 WDR13 CCN2 CHCHD5 RING1 KRT8 BCKDK CERCAM HIRIP3 TRIM28 GSN MYEOV CD151 SP8 COX8A
TMED1 MCRS1 TNFRSF12A SSC4D CBX2 TK1 CENPB KNSTRN DPM3 HYAL2 PPIE BUB1B CKAP2L BRD8 NDUFS8 GLYCTK STARD8 EPHX1 TIPE1 PAXX TRIOBP CPA4 F2R HCFC1 TMEM179B
PBXIP1 GAMT PRAF2 ALKBH7 RAB7B NFIB PHLDA3 CHST14 RAD9A AXL GPRC5A PLIN3 CDCA4 SNX17 RNF138 RCOR3 HMGB3 DMAC2 TELO2 CBX7 SLC25A10 GPX4 UBXN1 CLSTN3 TIMM17B
DDAH2 CST3 CXXC5 FOXO6 OS9 ARF5 MMP14 CCNF BCAR1 SAMD1 CHMP6 RPS29 FGF21 PLCXD1 FNDC4 CLSTN1 SOCS1 CYTH3 ASPM SKA2 NBR1 NAB2 TGM2 DYNLL1 ZNF740
NKIRAS2 RGMA NIPSNAP1 NDUFS2 FBXO2 SLC7A5 ROGDI CADM3 PHLDB1 BAG6 GKN1 PHPT1 KIFC1 SSR4 UBC UBTF SREBF1 TIMP3 CFDP1 PAIP2 AHNAK SPAG7 MRPL57 PHF1 BIRC7
LMNB2 LFNG EXOC4 VPS28 UBE2S AAAS LHPP RNASEH2A IGFBP5 THY1 CDKN1B WDTC1 PSIP1 PABPC1L RNF26 APLP1 OLFML3 SLC33A2 MEA1 PLOD1 ZNRD2 CALU RNF103-CHMP3 WDR45 ARFGAP2
SPAG5 SSNA1 PYCR3 ECM1 NEDD8 ISOC2 CDKN2C ADD3 RPL28 NRDC RAD21 NDUFB11 LACTB ZBTB42 C1D NOTCH3 ASF1B ACBD7 TPGS1 TBC1D31 MYL2 MN1 PDCD4 ITGB5 EDN2
GPR162 SIX5 UNC13D RPL18A SLC2A4RG PSMB6 SNRPN CALM1 SERTAD3 PLAT EMC9 DHPS GTPBP1 EIF4A2 ZNF467 IFT43 CDC25C CLIP3 AMIGO2 PPP1R11 CENPA ASPSCR1 CAMK2N2 COQ5 FAM89B
NRM POLA2 AAMDC PUF60 RNF40 IP6K2 NAGA ASXL1 CA12 TMEM255A U2AF2 MRPL30 TNS2 IFT122 ZNF749 ACKR3 GNAI2 TNRC18 PHGDH MRC2 ZNF707 CRIPT ZDHHC12 AP1M2 BLOC1S1
FES HJURP ADI1 SGCA SRSF8 FAM111A WDR48

Gene set: AF-83-BX08_10uM
Dose=10uM (Novartis)
